# PDPK1.PIM1.PRKCI.PRKCZ CPC006 HT29 24H:BRD-K31342827-001-05-4:12.12

Organism: Homo sapiens
Source: KEA3, L1000FWD kinase drug targets library
Content: genes that change under drugs that target the kinase (L1000)

Genes (483):
RGS2, TNFSF10, SCRN1, SLC26A6, CXCL13, CPE, MB, TMEM158, DNAJB9, A2M, CCL18, ATP6V1D, CHEK2, IL17RB, ADAM10, CTSK, SLC43A3, IFI6, BBX, CA2, PDGFRL, FGFBP1, DALRD3, H2BC12, NELL2,
HSPA2, NUDT4, ZMYND8, GCNT3, NR2F2, MS4A3, PRKAR2B, ABCA8, ITPR3, ASPN, EFNA1, BCAS1, MAFB, HOPX, IGL, HLA-DQA1, DLK1, COL4A5, HOXB2, SP110, PMM2, CD164, PPP1R1A, MAD1L1, TGFB1I1,
RASGRP1, NT5DC2, MME, RNF130, SEMA5A, CAMLG, PPFIA1, MIA, PDZK1, FLNA, PNMA1, MYBL2, KCNJ16, LTF, CD74, GPM6B, NAMPT, ACAA2, PCCB, HEG1, PIP, PHB1, FAS, SLC16A7, HDAC9,
BST2, AK1, RRAGD, TXNIP, SFTPB, ARL4C, FA2H, SLC39A8, PAK1, NCALD, TFPI, EMP3, ID1, RAMP1, SORBS3, CDK5R1, FLG, TPP1, CPNE1, PLPPR4, IFI44L, IGFBP5, SLC11A2, E2F2, AKR1B10,
MARCKS, DKK1, ACP3, SCG2, GPX1, JUNB, SKIC8, DHCR24, S100P, CDC42EP3, IGF1R, ZMIZ1, PPP1R3C, ADCY9, LOXL2, ZBED2, SLC12A2, ARHGAP29, ATP1A1, CLC, CHN2, PLIN1, TLR4, MXRA7, RAB15,
ASCL1, MXRA5, NFIB, SMAGP, NPC2, AKR1C2, PDE8B, CPVL, ELF3, DST, APOD, SMAD1, SLC6A8, MAB21L2, CEACAM6, MCAM, SLC5A3, NDUFC2, TNNT1, FADS1, HEBP1, RASA4, RPS6KA2, ACAT1, PRDX2,
CFD, PAN2, ITGA6, DEFB1, NEU1, AQP3, ACSM3, AZGP1, VDR, CDKN1A, FRYL, HSPA6, CDH19, PTCH1, AMDHD2, ADGRG6, IER5, SDC2, MTDH, RPS11, CAPN2, ATP6V1B2, VCAN, ISG15, AMIGO2,
LMO3, SLC67A1, BTG1, RABGAP1L, TBCB, G0S2, GPC3, L1CAM, TSPAN13, ZNF586, RARRES1, MYL6B, UGCG, MYC, ASS1, HLA-DQB1, DCPS, KRT14, AUH, CALCA, EPS8L2, FILIP1L, ATF3, RAPGEF2, SH3BGRL,
ACLY, SLC30A1, TSPAN4, SFRP1, FXYD3, GNPDA1, FBN1, RFC2, LPAR1, CCN1, PAPSS1, CSNK2A2, ESR1, CRISP3, APOLD1, ADGRF5, TNFRSF21, NKX2-1, KLK10, IL32, DPP4, JCHAIN, PLP1, ATP5MC2, FNDC3B,
RCAN1, LITAF, ADM, GDF15, ANXA2, PFKFB3, ACOX2, TLE4, TSPAN8, PCOLCE, BCL2L1, TYMS, ZFPM2, DHCR7, MSLN, ABCB6, ABCG1, CLIC5, ATP6V1H, PAX8, NDRG2, FCGBP, EGFR, LAMA4, KRT15,
ANXA10, DCAF10, RAD9A, NRIP1, SFN, ATP1B1, DEPTOR, CFB, GABARAPL1, DUSP3, ACOT9, EGR2, SCYL3, PSPH, RBM3, CKAP4, RSL1D1, TAP1, PSTPIP2, MT1X, PPARG, PLAAT3, EAPP, SCGB1D2, CD14,
IFI16, P3H2, TFF1, FDXR, SPTBN1, LMO4, EDEM1, CRYAB, RAB11FIP2, STX3, DACH1, EFHD1, CAMK2N1, KIF20A, CEP57, PLXNC1, PADI2, ANKS1A, EMP1, COA3, SEPHS1, HBB, MUC5AC, CLMN, AUTS2,
HIP1, SPARC, GALC, HS1BP3, UAP1, DDB2, CDKN1B, COL10A1, HSD17B6, SWAP70, MBNL2, EBP, SERPINF1, KRT13, CHI3L1, PLN, CAMK2B, IFIT1, TMEM165, MICAL2, FAM13A, ANGPT1, UCK2, FOLH1, WT1,
GTF2IRD1, JARID2, ARAP2, ADIPOQ, TCN1, ALDH3A2, KRT19, RUBCNL, RNASE3, HEXB, EPCAM, TNFRSF10B, PRR14, SELENOP, ADGRE5, GABRP, CALD1, RNF167, PSCA, F3, INSIG1, CCK, NTS, UAP1L1, GPX2,
MYLK, SORL1, SPINK1, ARHGAP32, PLS3, FOS, S100A12, NMU, DNAJA3, H2BC12L, SRGN, ID3, PLAAT4, TMEM176B, GGCT, CXADR, SHMT2, ORAI2, NMNAT2, TSHR, POP5, PALLD, SEL1L3, LHFPL2, GFUS,
AHCY, CXCL8, SMYD2, SPDEF, MAPKAPK3, FABP4, CLDN18, RPS6KA1, SLC46A3, SIK1, CHST15, CXCL9, PROM1, ANKRD10, DDIT4, SULF1, HAT1, PLAC8, ENO2, KIFAP3, SOX10, ALOX5AP, ANK3, POLD4, USP3,
ZBTB18, AKR1C1, GRB14, TG, AKR1C3, VTCN1, DDX10, PCP4, GREM1, FLRT2, PLBD1, EMX2, TCF12, PLAT, ZMAT3, PPL, KCNE4, CCN2, TCF4, PLLP, GCLC, STC2, GAREM1, UPF2, PIP5K1B,
BDNF, APLP2, CREB1, MFHAS1, PTX3, PLP2, GDPD5, CLGN, CALR, DNMBP, H4C3, IL10RA, POLR2I, ARHGEF6, NSMF, CHI3L2, DAPK1, SYNM, SAMD4A, CXCL14, ALDH1A3, PGAP6, PTPRN2, STAR, TGFBR3,
SLC39A4, CEACAM7, TYRP1, GUSB, DUSP2, SCD, CEBPA, JAM3, CD52, UCHL1, ATP2A3, LXN, CDHR1, FHOD3, CRY1, NNMT, REXO2, MFAP5, ADGRL1, GATA2, CD59, NDN, RNASE2, DOCK10, ABAT,
CYP51A1, POLE2, ST3GAL4, PHYH, CSGALNACT1, HEY1, ENO3, WSB2
